Cell-essential genes in RCC10RGB
Homo sapiens, BioGRID ORCS

To identify gene hits at an FDR < 0.05, ORCS estimated FDRs for the CERES Avana dataset using customized gold-standard positive and negative sets of genes. The custom positive set included genes essential in at least 90% of cell lines in both the CERES Avana dataset (PMID:29083409) and the 10 lines included in Bertomeu et al. (PMID:29038160). The custom negative set included genes essential in zero cell lines from one of the two datasets and in <=10% of the other dataset.

Cells: RCC10RGB (Renal Cell Carcinoma Cell Line)
Setup: Timecourse, 21 Days
Phenotype: cell proliferation
Library: Avana (CRISPRn, knockout, Cas9)
Format: Pool, negative selection
Genes scored: 17670
Analysis: CERES
Hit criterion: Score.2 (FDR) < 0.05
Study: Meyers RM (2017), PMID 29083409

Hits (1530):
TBC1D3C, POLR2L, FAU, RPL23, RPL37, SNRPD1, RAN, RPL12, CDCA8, PCNA, SNRNP200, BUB3, MED30, PSMA6, PSMD7, HAUS1, PSMA3, NIP7, RPL32, AIRIM, RPS29, PSMB6, CDC20, YRDC, RPS20,
PSMB3, SNRPA1, RNGTT, RRM2, POLR2J, RPS13, CCND1, MED11, SBDS, NCBP2, RPL8, VCP, WEE1, H3C15, ATP6V0C, DDB1, CHMP6, FARSB, GINS2, RNPC3, COPB1, SARS1, SF3B5, TXNL4A, THAP1,
RPS11, DONSON, COPS6, RRM1, DPAGT1, SNRPE, RACK1, EIF2S1, GINS1, UBL5, CHAF1B, EEF2, CDC123, RPL9, ANKLE2, NCAPG, PRPF19, UTP15, TRAPPC1, DYNC1H1, SS18L2, RBM22, CDC27, PRELID1, KIF11,
RPS15A, POLR3H, POLE2, RPS9, VPS25, TBC1D3H, CDK1, CLNS1A, WDR43, RPS3A, ORC6, CCT3, CDC45, SF1, PSMD6, HNRNPK, PSMB4, MYC, SMU1, HEATR1, RPAIN, ATP6V1F, RPL10A, CENATAC, NUP93,
RPS6, SRSF7, LTO1, DBR1, KPNB1, POLR3K, POLR2D, ESPL1, RPL4, PSMD4, U2AF2, HSPE1, RPL24, PUF60, PSMD14, DAD1, SAP30BP, CDC23, EIF5, PSMA1, WDR75, POLR1A, ATP6V1A, SNRPF, BIRC5,
ALG2, SF3A1, ZMAT2, RPS3, NFS1, ETF1, COPA, SUPT6H, SRSF2, POP5, LRR1, RPL35, GRB2, YKT6, KANSL3, RPA1, PSMD3, RPP40, SFPQ, MASTL, BUD31, SMC4, LSM2, DHX8, COPS5,
RSL24D1, ATP6V1B2, NUP43, TINF2, WDR74, PSMC2, TRAPPC4, SNRPD2, SUPT5H, RPL18, POLR2B, ANAPC11, COG3, SRSF3, CDC16, KTI12, PABPN1, DHX37, CIAO2B, XRCC6, RPL15, MMS22L, PDCD11, MTREX, RPL37A,
COPG1, NSF, XAB2, PDCD2, ZNHIT2, SNAPC3, DDX56, DNAJC17, DDX49, TAF5, POLR2A, POLR2I, RPS8, POLR1C, GEMIN5, PSMC5, CRNKL1, RPA2, SSRP1, TRMT112, SRBD1, PRPF38B, DHX33, NOL10, MTOR,
RPS16, CTCF, HNRNPC, POLR2E, MED8, TMED7, CHMP2A, DYNLRB1, ZPR1, SF3B4, RPN1, CDC5L, POLR3A, CPSF4, RPL27, LONP1, SART1, RPS25, ST20-MTHFS, MAT2A, HSPA9, RPL31, SNRPB, RBM8A, FAM86B1,
DUT, PFDN2, RPL14, TOP2A, PSMC6, DTYMK, SEC13, TAF8, PCBP2, LYRM4, PMF1, CCT4, PRPF8, GINS3, CDC6, PSMA2, PHF5A, TUBB, SCFD1, CENPW, UTP4, ARMC7, SPC24, CDK7, URB1,
THOC1, PAFAH1B1, INTS11, RFC2, CNOT3, LUC7L3, CDT1, WDR46, GTF2B, ELP5, CIAO3, WDR82, BUD23, RRS1, EXOSC8, NEDD1, NDC80, RPL19, DHDDS, AKIRIN2, RMP64, TBCB, WDR7, GTF2E2, EIF3B,
PMPCA, TSR1, FBL, PSMD11, SMN2, CLTC, SNAPC1, RPLP0, YARS1, SF3B2, COPB2, ARIH1, NEDD8, FCF1, GTF3A, HAUS5, YARS2, MAK16, KIF23, PSMA5, GUK1, AARS1, RPL23A, FMC1-LUC7L2, POLR1F,
POP7, DDX41, SYS1, PPP2R1A, SNRNP27, TIMELESS, NUF2, WDR77, INTS3, RUVBL2, HYOU1, GPN1, XPO1, NOP56, TRRAP, GPN2, SF3A2, UBTF, PSMB5, SRP72, RUVBL1, CRCP, SNW1, POLD3, HDAC3,
PRIM1, PSMB2, CDK9, SEPHS2, RPL7A, PRC1, RBM25, INTS9, DNM2, UBE2M, ATP6V1G1, RABGGTB, KANSL2, NUS1, PPA1, PCBP1, YJU2, EIF4E, CDC7, CHERP, RBM17, ESF1, WBP11, MDN1, RPS19,
EXOSC2, NIFK, POLA2, HINFP, PELO, RPL36, EIF3A, SNAPC2, PAXBP1, TNPO3, DDX27, ARL2, ATP6V0B, MTBP, SRP14, RPL27A, CENPK, AFG2A, BCL2L1, CFAP298, FERMT2, EXOSC3, NOC4L, RPL6, EXOSC6,
NUDT21, SF3B3, TXN, HNRNPH1, HSPA5, DYNC1I2, POLR3B, SENP6, ISCU, BRF2, HAUS6, TRIAP1, SLC39A7, EEF1A1, NVL, RPL3, WDR5, PSMD12, OSGEP, PSMC3, RPP30, SEC61A1, TAF1C, CHEK1, RPL17,
ZBTB11, PAK1IP1, SNRNP25, RPP21, RPL7, SF3B1, ANKRD20A2P, EBNA1BP2, DDX10, NOP16, SMG1, PRPF6, MIS18A, TOMM22, SUPV3L1, GNL2, POLR2G, PSMA7, TIMM10, CCNA2, RPA3, METTL16, EXOSC4, RPS18, CRKL,
NOP9, RACGAP1, CKAP5, RBM39, RPL38, NELFA, TRNT1, RAD21, RPS27A, BCLAF1, TAF6, RPS2, PRPF38A, NARS1, FBXO5, NELFB, AFG2B, DDX54, PWP2, PLK1, PRKRA, POLR1H, ATP2A2, ERH, FIP1L1,
SRSF11, TMEM258, DDX55, ARCN1, ZMAT5, PCF11, PPWD1, SNIP1, BYSL, SMC2, NOP10, WDHD1, CDK4, KIF18A, NUDC, VPS41, PFDN1, HAPSTR1, ELP6, DCTN3, MIS18BP1, RPS24, KARS1, GRPEL1, LSM3,
IMP3, SON, RPS14, MCM7, NXF1, PTPN23, CIAO1, SDE2, QARS1, RFC3, PSMD13, MED17, SRP54, NOP58, AURKB, WDR55, PPP2CA, EIF4A1, ATP1A1, RPL5, EIF3G, PDRG1, DCTN6, POLR2K, ACTL6A,
BUB1B, MAD2L2, PTPA, RAE1, DHX15, ECD, UFM1, NUTF2, TUT1, TOPBP1, U2AF1, NCAPG2, EIF3CL, EIF1AD, EMC3, ACTB, CPSF1, RABGGTA, ANAPC2, BRF1, GAPDH, PPP1R12A, NOL6, BRIX1, NSMCE3,
VMA22, WDR18, C19orf53, ILF2, NUP133, STX18, CSTF3, CPSF2, LSM7, CDC42, RPS15, FOXD4, CSTF1, GSPT1, MNAT1, GTF2E1, OR4F4, DMAP1, RRP12, CCDC86, TARS1, EIF3D, SAE1, EIF2B3, TRAPPC3,
KRI1, SNRPC, USP7, GTF2A2, RGPD6, NRDE2, INTS4, DTL, AQP7, RPS17, DPH3, AFG3L2, TANGO6, CINP, CMPK1, AURKA, NHLRC2, WDR12, TONSL, RPLP2, NSA2, PRPF31, MCM5, POLR2C, UPF2,
PELP1, RPL13, ANAPC4, PABPC1, GPS1, RPS28, VARS1, TCP1, EMC7, SPOUT1, PLA2G10, CENPN, NOL9, UNC50, PRMT5, MARS2, INCENP, NOC3L, ELP1, CDAN1, STON1-GTF2A1L, FXN, SEH1L, TAMM41, PRPF4,
TLN1, ELOA3BP, POLE, MVK, DNAJC8, PPIA, CARS1, RPP14, EIF3E, RCC1, TTC27, ANAPC1, COPZ1, MFAP1, SPC25, EEF2KMT, CWC22, MCM4, TMA16, USP36, WNK1, PRMT1, POLR1B, PSMA4, PFDN6,
GAR1, TARDBP, INTS5, NOP2, RBBP5, CACTIN, PMPCB, SLU7, PPP1R2, NUP88, SUPT16H, SOD1, MED6, USP5, PHB1, GTF2A1, CEP43, SYF2, EXOSC1, CLP1, RIOK2, TACC3, MRPS23, RPTOR, H2AC12,
ELP3, TOMM40, POLR3E, ACTR8, IPO9, ALDOA, BOP1, HNRNPU, MRTO4, MED22, SART3, FEN1, COPS3, TRAPPC11, EMC1, RFT1, DNAJC9, RNMT, STX5, RAD9A, NCAPD3, DIS3, SBNO1, UBA2, RPL11,
SNU13, ZNF830, TIMCC, VPS13D, CSE1L, SFSWAP, PSMG4, EP400, HSPD1, NMD3, PTCD3, SNAPC5, PPP1R8, PAM16, CDC40, MED26, DDX47, FDXR, DDX24, TRAIP, WDR3, TPX2, GPN3, POLR1E, ZNG1B,
PI4KA, MRPL4, MOCS3, RPL26, NUP205, TTI1, MRPL21, COPS4, ZFP36L1, KCMF1, DPM2, NAPG, SPTSSA, FNTB, SEC61B, EIF6, EEF1G, TERF1, DCTN5, SRPRA, NCBP1, NACA, SLC7A6OS, YPEL5, PRRC2A,
ACTR2, NAA15, MED18, UTP20, VPS51, SNRNP35, TBCC, NEMF, THOC3, IPO11, CMTR1, SNRPG, TAF7, NLE1, MRGBP, NCAPD2, INTS7, H2BC11, DDX23, ALG11, URM1, KIF18B, POLD1, CTDP1, PRPF3,
TARS2, PLK4, RPS12, THOC7, PPP6C, RASSF4, H2AZ1, NAE1, SUMO2, VPS33A, NPLOC4, NUP214, ESS2, MRPL10, ZNF207, LSM4, PRELID3B, UFD1, POLR2F, SASS6, EEF1B2, PDAP1, COPS8, GOSR2, SETD1A,
HNF1B, GRWD1, BRD2, CLSPN, CCNK, WARS1, CHMP4B, RUMY2, HARS1, PGS1, CDK11A, RINT1, ACTR1A, TSEN54, ELOB, CIAPIN1, RPAP1, SSU72, DDX59, YJU2B, SRF, AP2S1, RBAK-RBAKDN, MSTO1, GINS4,
CDCA5, CEBPZ, ECT2, KIN, SAP18, AQR, PFN1, EIF3M, RPS23, DDX51, CHCHD1, MRPS11, COG1, POLR3F, DHFR, HNRNPCL1, TKT, IPO7, WDR24, RSL1D1, ZFC3H1, DDX21, SMG5, SRSF10, LINC03124,
LSM8, HSD17B12, PGD, PWP1, LAMTOR4, IPO13, NFYC, GGPS1, PTBP1, RGP1, STRAP, GSTT2B, LSG1, EPRS1, PPP4R2, UQCRH, DSN1, ATF4, SPCS3, INS, TICAM2, ELAC2, RPL34, CHD4, CCT5,
MMS19, TUBGCP3, PPP1R15B, UBR4, CENPE, RPF1, COPE, MCM3AP, INTS6, MPHOSPH10, SF3B6, CHCHD4, FAM133B, CCDC59, TEX10, NOM1, KIF2C, KAT8, GOLGA8K, DBF4, NUBP1, TTI2, TPR, RFC5, RPLP1,
IMP4, EIF5A, TEDC2, RBM42, ACIN1, TICRR, DDX42, ROMO1, CCDC174, GMPS, SNRNP70, SRFBP1, HMGCS1, RPAP2, U2SURP, SDHAF1, CDK6, CAPZB, TTK, MRPL27, TUBGCP6, BMS1, ALG14, MST1, RHOQ,
MRPS21, EIF2B2, TAF1B, ZBTB17, RPL41, RBM28, SACM1L, TUBG1, ACTR6, LETM1, NOP14, NUP107, NBAS, STAMBP, DARS1, BORA, NPEPPS, TSEN2, CCNB1, MRPL57, MIOS, GBF1, CHMP7, SYMPK, INTS1,
CCNL1, SRP19, NOTCH2NLA, NRF1, CHMP5, NUCLEOLIN, CDC73, PPIL1, TFAM, RIC1, RAD17, PSMD2, EIF3I, YTHDC1, TFDP1, SEPSECS, PPP4C, RPL18A, RPE, TBCD, SPCS2, SF3A3, PPIL4, CHAF1A, H1-4,
THAP12, NAPA, ZNF407, DDOST, ALYREF, LAMTOR2, GTPBP4, EXOSC10, AP2M1, CFLAR, EPOP, XPO5, POLD2, IFITM3, UQCRQ, UTP18, MDM2, PES1, TRA2B, SLC25A28, RRN3, NCAPH, SEC61G, PSME1, COASY,
UBA3, IK, DR1, WDR1, ILF3, PI4KB, PSAT1, NKAPD1, KDM2A, BDP1, TMEM167A, AHCTF1, UTP3, EXOC5, SGO1, SNAP23, RPL26L1, H3C13, MRPL43, EFL1, B4GALT3, RBM14, MSRB1, EIF3H, RBBP8,
TUBA1C, TBL3, RPL7L1, SNRPD3, ING3, RIOK1, CCNH, ISG20L2, RRP7A, MRPS24, ARPC4, CWF19L2, EWSR1, SRSF1, LIMS1, MRPL38, SEM1, MRPL41, RPS27, ACOT12, CCT8, TFRC, ZBTB35, RPL30, CCT2,
ISY1, LCE1C, RNPS1, MCM2, RPS21, YEATS2, PSMC1, BANF1, RBM48, EIF2B1, MCMBP, USP8, TUBGCP2, KRR1, CNOT2, ATP5MF, NAA20, LSM6, NDOR1, SMARCB1, PSMD1, NOLC1, CTU2, NPIPA1, IARS2,
NSMCE1, RMND5A, AP1G2, UBE2L3, MTHFD2L, EIF4A3, ACTR10, WDR26, PPP1CA, UBA5, MIB1, MARS1, YEATS4, POP1, RAC1, PHAX, ATP6V1E1, NAA50, IARS1, RSRC2, HAUS4, RCC1L, POLR2H, SRRM1, FAM25G,
PPAN, BRCA2, MZT1, TTC1, NOL8, TSG101, VPS28, NBPF3, ELL, XRN2, UBE2I, MRPL9, HMGCR, RBM4, NAT10, NUP62, DNAJA3, HAUS3, RPS7, TUBGCP4, COG4, PRDM10, EIF2B4, GARS1, GNAQ,
GET3, GTF3C3, RARS2, MRPS5, KLC2, CDIPT, PTK2, TAF1D, SMC3, WDR25, TPI1, ILK, POLR3C, BUB1, COIL, STIL, MRPL19, NCLN, ABCE1, MLST8, NUP85, ICE1, GTF2H4, RHPN1, KDM8,
SMNDC1, TMED2, ATP6V1D, ZC3H8, RPN2, UPF1, DDN, PAF1, NDUFAF8, RTTN, MRPS30, UBC, NCKAP1, EXOSC7, WDR70, HARS2, PSMG3, YY1, URI1, BRK1, DCTN2, PTCD1, UBQLN4, EXOSC5, TERF2,
CENPA, TXNL4B, TWF1, EIF2B5, HNRNPA2B1, MED9, SKP1, DPH6, RAC3, FBXO28, MTRNR2L8, WASHC3, HYPK, NISCH, TOP1, TTF2, CTR9, RTRAF, POC1A, PKM, USP17L5, TBCE, OR7A10, CDK2, FARSA,
SEC63, UBE2Z, TOP3A, ARGFX, FDPS, SKIC8, PDCD5, JAZF1, POLE4, RNASEH2C, PSMB7, ZNG1E, DDX18, OSTC, GEMIN6, MRPS34, CCL21, NPM1, PSTK, ATP6V1H, UBE2D3, ZNHIT3, ARGLU1, RAD51D, CD1D,
CENPC, SIGLEC14, BUD13, TOMM20, SNF8, EMC4, C19orf25, HLA-C, NSL1, DHX16, CSH2, MED1, TAF2, UFL1, DCLRE1B, GPX4, SHQ1, TBCA, SDAD1, CHURC1, MANF, PPP1CB, PNPT1, ATP5F1B, PPP2R5B,
CSNK2B, NOP53, GOLGA6L1, HOXC10, LRRC37A3, SNUPN, SRPRB, STT3B, NDUFAB1, NDUFS3, TGS1, RTEL1, RAB4A, MRPL55, ATP5F1E, TRIM46, MAD2L1, CEP192, NHP2, DDX19A, XYLT2, NCOA4, TUBB8, LPAR2, CNIH1,
PNN, CDC37, HIF1AN, ANAPC13, MEPCE, FOXD4L6, CENPH, HEMK2, LRRC37B, TCOF1, PCED1B, H3-3A, DENR, H2AC20, CUL1, PARD6B, TMX2, SMG6, MVD, GTF2F2, HNRNPA0, PRPF18, SUGP1, TMEM240, ATP5F1D,
SLX1A, CPSF3, RPSA, CLK2, CPSF6, PCID2, NAF1, NPAT, PPIH, LPA, MRPL53, FAM32A, TEN1, SEC16A, UBAP1, CTNNBL1, NPB, EAF1, PFDN5, COPS2, 729574, SLC2A1, TFB2M, CFD, KRTAP4-7,
RRP9, SETD5, AMD1, PPP4R3A, DDX6, PRKRIP1, TAF4, NUP98, MRPL12, ASF1B, NCAPH2, PPP1R11, CSNK1A1, PIGH, PPP1R10, USF2, MOK, MZF1, NOL12, ITGAV, PNO1, PYM1, YAE1, ZWINT, SMARCE1,
HJV, E2F6, ANKRD22, PHF12, RAB18, CTC1, CPAMD8, PLRG1, FANCM, TFIP11, GMPPB, POU5F1B, SDHD, EEFSEC, INTS8, NOL7, H2BC4, SKP2, TSFM, STIMATE-MUSTN1, ALG1, GFPT1, EPS8L3, RNF26, ORC1,
ADRM1, WDR48, SPPL2C, SNRNP48, SPDYE2, OIP5, SPDL1, NBPF15, RNF181, UTP25, TEPSIN, H2BC14, UBE2O, HMGN2, BRMS1, ALDH18A1, INTS15, MED10, MPZL1, EPC2, TDP2, TXNRD1, FLII, FAM89B, MRPS22,
ADAT2, XRCC3, SCYL1, MED7, ERAL1, DCST1, CUL2, SOS1, RTN3, TAF10, PPTC7, ZNF816-ZNF321P, MRPS16, CCT6A, VCPKMT, EFTUD2, MED29, ELP2, IGFBP3, NUP153, USPL1, LTBP3, PF4, TPT1, COX5B,
KCNK4, NUDT16L1, SIN3A, AURKAIP1, KRTAP5-7, ZNG1C, UQCC2, DNAJA1, ZNF468, H2BC21, RABL2A, WDR54, KCTD10, HSCB, MTPAP, GLE1, NOC2L, HNRNPUL2, TRAPPC8, REV3L, LENG8, MRPL45, HNRNPL, ZFP69B, PRKAR2A,
ERCC2, E2F1, H2BC18, PSMG2, MRPL39, ZNF317, ZNF442, RAB6A, COQ2, POLE3, KMT2D, SP2, KLHL11, STK40, CNOT1, FNTA, NDUFS5, DOLK, TGFBRAP1, UBR5, YBX1, UBE2H, MRPS35, RCOR2, RNF168,
VPS18, RPL28, TTC4, ELOVL1, PPM1E, H2AC18, ADSS1, ABHD11, SRP68, EPN3, INTS12, OSBP, ALG8, IPO5, TIMM22, CNTNAP1, ZACN, HCRTR1, CHKA, CIAO2A, MAGOH, RNF40, CS, ARPC3, CDC42EP2,
FAM181A, GET1, RPS5, PPP2R3C, SEC23IP, CHORDC1, DGKA, ABHD17A, ZNF253, EXOC1, HSP90AB1, DPP7, CRX, TP53RK, FSAF1, HGS, CCDC12, USP39, TUBGCP5, SNRNP40, EXOC7, COA5, METTL15, CCAR1, ANKRD18A,
CLASRP, PSMB1, NELFE, PLD4, MRPL49, ATP6V1C1, SMUG1, CENPX, UTP23, DNAAF10, RAB11A, PARN, OR4K1, PPRC1, SLC25A26, PROCA1, PKMYT1, KRT10, GFER, RPL17-C18orf32, MRPL16, DDX11, SIGMAR1, TIMM9, PGAM1,
ANAPC5, ARL4D, COQ5, EPAS1, UBE2N
